CPC006 HCC15 6H-BRD-A36630025-0.35
Homo sapiens, Enrichr library LINCS L1000 Chem Pert

Set type: genes differentially expressed after treatment with a drug or compound
Resource: https://clue.io/

Up-regulated or higher (74):
DNAAF2, ELAC2, CTRB2, CARMIL1, ITPK1, KIF18B, ATXN10, ATP2B3, PTK2, CCR9, P2RY2, HOMER2, SMNDC1, FAM234B, PHKB, P2RY14, EHD1, ASPN, FAM13B, ERBB3, LOX, MBNL2, JPT2, WNT7A, TEDAR,
UBQLN2, RBCK1, KCNMA1, CCKBR, ZNF329, CDC14B, CLDN7, IRF5, C6orf62, NPRL3, NCK2, ANKRA2, COPZ2, TAF1A, CDC45, NOP14-AS1, TRIB1, DICER1, IDH3A, PAGR1, RNF167, GDI2, ADRA1A, TOR1AIP1, BLTP1,
APOE, KDM4A, CNPPD1, PIK3C3, AICDA, BSPRY, BTF3P11, ABCA5, PTMA, WSB2, GRTP1, DERA, RAD50, CACNA1D, AP3S2, PDK3, FOXC2, NR0B2, EED, IFNA2, NR0B1, IL16, BRAP, KAZN

Down-regulated or lower (57):
- ABCC6 (ATP binding cassette subfamily C member 6)
- ABCC8 (ATP binding cassette subfamily C member 8)
- ACSBG1 (acyl-CoA synthetase bubblegum family member 1)
- ADCY9 (adenylate cyclase 9)
- AGK (acylglycerol kinase)
- AKIRIN2-AS1
- AKR1A1 (aldo-keto reductase family 1 member A1)
- ANGPT2 (angiopoietin 2)
- ARFIP2 (ARF interacting protein 2)
- ATP2C1 (ATPase secretory pathway Ca2+ transporting 1)
- ATP5MJ (ATP synthase membrane subunit j)
- ATP5PB (ATP synthase peripheral stalk-membrane subunit b)
- AVEN (apoptosis and caspase activation inhibitor)
- BRD3OS (BRD3 opposite strand)
- CAPNS1 (calpain small subunit 1)
- CEP68 (centrosomal protein 68)
- CLU (clusterin)
- COPS8 (COP9 signalosome subunit 8)
- CPT1A (carnitine palmitoyltransferase 1A)
- CREM (cAMP responsive element modulator)
- CRYGA (crystallin gamma A)
- CRYGB (crystallin gamma B)
- CRYGC (crystallin gamma C)
- CTSG (cathepsin G)
- CTTN (cortactin)
- DEFB1 (defensin beta 1)
- DLGAP1 (DLG associated protein 1)
- EEF1A2 (eukaryotic translation elongation factor 1 alpha 2)
- EHD3 (EH domain containing 3)
- EID1 (EP300 interacting inhibitor of differentiation 1)
- ENSA (endosulfine alpha)
- EPOR (erythropoietin receptor)
- EYA2 (EYA transcriptional coactivator and phosphatase 2)
- FFAR2 (free fatty acid receptor 2)
- FTSJ1 (FtsJ RNA 2'-O-methyltransferase 1)
- GRIN1 (glutamate ionotropic receptor NMDA type subunit 1)
- HEATR1 (HEAT repeat containing 1)
- HFE (homeostatic iron regulator)
- IL12A (interleukin 12A)
- INF2 (inverted formin 2)
- IQCH (IQ motif containing H)
- ISYNA1 (inositol-3-phosphate synthase 1)
- KCNF1 (potassium voltage-gated channel modifier subfamily F member 1)
- LHFPL6 (LHFPL tetraspan subfamily member 6)
- MYO10 (myosin X)
- NPC1 (NPC intracellular cholesterol transporter 1)
- NUP62 (nucleoporin 62)
- PIN1 (peptidylprolyl cis/trans isomerase, NIMA-interacting 1)
- PPIC (peptidylprolyl isomerase C)
- PPID (peptidylprolyl isomerase D)
- PRAF2 (PRA1 domain family member 2)
- PRB1 (proline rich protein BstNI subfamily 1)
- PTPN13 (protein tyrosine phosphatase non-receptor type 13)
- PYY (peptide YY)
- TJAP1 (tight junction associated protein 1)
- VAT1 (vesicle amine transport 1)
- ZFAND5 (zinc finger AN1-type containing 5)
